Gene list: Reversal Duplication Genetic Rescue GSE71229 1
Species: Mus musculus
Database: Enrichr library RNAseq Automatic GEO Signatures Mouse
Study: GSE71229
Set type: genes differentially expressed between conditions of a GEO RNA-seq study

Up-regulated or higher (250):
Abca4, Abcb9, Abcc1, Abhd17a, Abhd3, Ablim1, Acot1, Acsl5, Adgrl2, Adi1, Adnp, Ahsa2, Aldh2, Apbb2, App, Arf6, Arpc5, Arsg, Asic2, Atp5f1b, Atp5mc3, B4galnt1, Bcas1, Bcat1, Bckdhb,
Bmper, Btg2, Cab39l, Cacna2d3, Cactin, Catip, Ccdc163, Ccl21d, Cd59a, Cdc14b, Cdk5rap1, Cdr2, Cds1, Cfap43, Cfap52, Chdh, Chgb, Chsy3, Cldn1, Clic6, Cln5, Cln8, Cobl, Col18a1, Col24a1,
Coro6, CR974586.1, Crhbp, Crhr1, Cyb561, Dkk3, Dmrta2, Dnai3, Dnajc21, Dpy19l1, Drc7, Dusp1, Efhd1, Elavl4, Elmo1, Elovl2, Elovl7, Enpp2, Entpd3, Eogt, Epn3, Espl1, Esrrg, F2r, Filip1,
Fras1, Frmd4b, Fxyd1, Gas6, Gde1, Ggh, Gm10297, Gm10401, GM11518, Gm2163, Gm28036, Gm3055, Gm5641, Gnas, Got1, Gsg1l, Gsto1, Hadhb, Hs3st2, Hs3st4, Idh2, Ier2, Ifit3b, Isoc2a, Jazf1,
Kazn, Kcne2, Kcnj2, Kcnk3, Klf6, Krt18, Krt73, Lamtor3, Laptm4b, Ldhb, Lrrc51, Ltc4s, Lxn, Mansc1, Mdh1, Med9, Mitf, Mllt3, Mns1, Mobp, Pfn2, Mrm1, Psap, Myl12b, Mylip,
Myo1e, Myo1d, Myo5c, Naaa, Ndor1, Nefh, Neil3, Ngrn, Ninj1, Nipal2, Npas4, Npy, Ntan1, Oaz1, Osbpl1a, Ostf1, Pacsin2, Pard6a, Park7, Pbx3, Pcbp3, Pcdh9, Pcdha3, Pcdha5, Pcolce2,
Pdap1, Pdcd2, Pdzrn3, Pecr, Pex12, Pgk1, Pgls, Phf24, Pigu, Plcb4, Plcl1, Plekhg3, Ppp1r11, Ppp1r1b, Mbp, Proser2, Prr18, Psph, Ptgs2, Ptp4a3, Pvalb, Pycr2, Pygm, Qrsl1, Rab11fip5,
Rabl2, Raly, Rassf5, Rbms1, Rbms3, Rcc1, Rdh9, Rem2, Rgs3, Rgs8, Rnf113a2, Rnf208, Rnf227, Rorb, RP23-325D10.3, Rpl10, Rsph10b, Scara5, Scg5, Scn4b, Sdk1, Sgk1, Sh3bgrl2, Sh3d19, Slc12a2,
Slc24a2, Slc25a4, Slc2a4, Slc31a1, Slc32a1, Slc49a4, Slc9a4, Smug1, Snapc5, Sostdc1, Spint2, Spry2, Sst, Steap2, Stk39, Sult4a1, Supt4a, Sycp3, Syt2, Tbr1, Tceal1, Tcf7l2, Thsd7b, Tmeff1, Tmem63a,
Tmod1, Tob1, Tpd52, Tprn, Tpst2, Trex1, Trf, Trp53bp2, Tspan5, Tsr3, Ttr, Tuba1c, Tubb4b, Txnrd1, Uba3, Ube2d1, Uchl1, Uqcc5, Vstm2l, Wdr83os, Wdr86, Whrn, Xtbd1, Yme1l1, Zfp994

Down-regulated or lower (250):
4930447C04Rik, 6820431F20Rik, A830018L16Rik, AC139131.1, Acp2, Adra2a, Ago1, Agrn, Ahdc1, Aldh1a1, Ankhd1, Anks3, Ano2, Antxr2, Apaf1, Apc, Apc2, Apex2, Arfgef3, Arhgap29, Arhgap36, Arr3, Asic4, Atp8a2, AW551984,
Baiap3, Bcorl1, Bgn, C5ar2, C77370, Cacna1g, Calcrl, Cbx5, Cc2d2a, Ccdc71l, Ccdc85a, Cd248, Cd44, Cd74, Cep85l, Cfap251, Cfh, Clec9a, Col11a2, Col12a1, Col3a1, Col4a6, Col6a2, Col6a3, Colec12,
Cp, Cped1, Cpne2, Crym, Csdc2, Csk, Csmd2, Cspg4, Cubn, Cyb561d1, Cybrd1, Cyp11a1, Cyp1b1, Cyp51, Dag1, Ddi2, Ddx19b, Dgkh, Dhx33, Diaph1, Dnah7b, Doc2b, Dpysl5, Dram2, Dsel,
Dtx4, Dync2h1, Ece2, Edrf1, Efcab5, Efemp1, Efnb3, Eml6, Emp3, Eps8l1, Erdr1x, Esr1, Fabp7, Fads2, Fcrl2, Fgf14, Fgl2, Flna, Frmd4a, Fxyd5, Gamt, Gbp6, Gdf11, Glp2r, Gm10273,
Gm12751, Gm14288, Gm14295, Gm14326, Gm18609, Gm21092, Gm21811, Gm28557, Gm3373, Gm3512, Gm4332, Gm45038, Gm5881, Gm6644, Gm8325, Gm9938, Gnb4, Gpam, Gpc3, Gpd1, Gpr101, Gpr19, Grid2ip, Grin2d, Grk4,
Gtf3c1, Gucy1a2, Gypc, H2-Aa, H2-Eb1, Hacd4, Heatr1, Hpcal4, Ifit2, Ifnar1, Igfbp5, Itgbl1, Itih5, Itm2a, Kcnj10, Kcnk9, Kif26b, Klf10, Krit1, L1cam, Lama4, Lamc3, Larp4, Lgr6, Lingo2,
Lix1, Lpl, Lypd1, Macf1, Gck, Mastl, Mau2, Mcm3ap, Mecp2, Mfsd2b, Mid1, Mknk1, Mrgpre, Nhlrc1, Nkain3, Nup98, Nusap1, Nvl, Ogn, Olfml2a, Pakap, Palm3, Pcdhgc5, Pdcd11, Pdgfra,
Pgap1, Pggt1b, Phc1, Pkn1, Plcg2, Plxnb1, Pnpt1, Prkdc, Prox1, Prrc2b, Ptar1, Ptch1, Ptges3-ps, Ptprz1, Rab7b, Rin1, Rnf32, Robo3, Rps4l, Rragd, Rras2, Rspo1, Rxrg, Ryr1, S1pr1,
Samd14, Scn3b, Sdcbp2, Sema4f, Sgf29, Slc13a3, Slc15a2, Slc26a8, Slc52a3, Slc6a20a, Slc8a2, Slc9a7, Smarcad1, St18, Stard9, Stc1, Stk38l, Sugt1, Syn3, Syne3, Syt10, Tbc1d8b, Tbx18, Tenm4, Thbd,
Tmc7, Tpr, Trhr, Trim68, Trp53bp1, Trrap, Usp34, Vash1, Vcan, Vgll3, Vtn, Wnk4, Wnt16, Xkr4, Ylpm1, Zbtb1, Zbtb25, Zc3h7b, Zfp236, Zfp407, Zfp442, Zfp609, Zfp696, Zfp950, Zfyve26
